Diammonium Glycyrrhizinate_SW480
Homo sapiens, Harmonizome dataset Tahoe Therapeutics Tahoe 100M Perturbation Atlas

Diammonium Glycyrrhizinate perturbation in SW480 cell line (Tahoe Therapeutics)

Set type: drug perturbation
Association: gene-drug perturbation associations by differential expression of gene following drug perturbation
Measurement: gene expression by RNA-seq

Increased expression (100):
SLC2A3, RPL23, TMSB10, RPS3, SLC2A1, RPS12, HSP90AA1, RPS19, RPL26, INTS6, MT2A, RPL3, EZR, RACK1, EEF2, RPS17, RPL37A, NDRG1, RPL18, RPL11, RPL21, FLNB, RPL12, FTL, ZFP36L1,
PCBP2, TPI1, RPL31, HSP90AB1, RPL36, HMGA1, RPL9, RPS14, ANO1, PKM, AKAP12, MRPS6, SERPINE1, EEF1G, ASPH, PPP1R15A, EGR1, RPS4X, MSN, YBX1, FLNA, PLEC, HIVEP2, RPL7, RPL27,
PFN1, ACTN1, SON, VCL, EIF4G1, POTEF, MYH9, DNAJC15, ZSWIM6, EMP1, IRS2, ENO2, SEPTIN9, BNIP3L, PHLDA1, MCL1, UBAP2, TGM2, APLP2, LAMA4, FAM120A, NSMF, TPM3, ESYT2, LAMA5,
FNDC3B, ZCCHC7, RPS27, HNRNPH1, EEF1A1, PDLIM5, HUWE1, FOSL2, SDK1, SOX9, FOSB, SLC38A2, HNRNPDL, RCOR1, SMAD3, RPL5, FOS, PPFIBP1, ZMIZ1, RPL35, BRD2, HSPA8, ARF4, SRRM2, B2M

Decreased expression (100):
NKD1, GAPDH, SYT1, ROBO1, TPT1, ROBO2, PDE4D, AOPEP, SEMA3A, WWOX, TNS3, MYCBP2, HSPD1, SNTB1, ITPR2, POLR2A, ACTG1, JMJD1C, TMEM123, RUNX1, KPNB1, TMSB4X, ZMYND8, RPL38, CDKAL1,
NF1, OXR1, OSBPL3, RASSF6, RPS24, HSP90B1, YWHAE, ADGRL2, CDH13, FAF1, RAD21, TCF12, HMGB1, TAS2R14, ZFR, DEK, CDK6, AP3B1, KRT8, KDM3A, HNRNPD, THOC2, SMYD3, PTPN14, HDAC8,
CANX, SPATA13, MED13, SCAF11, HSPA5, ITFG1, CFDP1, VOPP1, ZBTB20, GCC2, KHDRBS1, MAML2, NIPBL, RSL1D1, CCND1, APBB2, PRKDC, ANLN, SKAP1, IMMP2L, BRAF, IER3, GLG1, HNRNPU, PABPC1,
RLF, FRMD5, ARHGEF12, NFATC3, STAU1, GRIK5, MACC1, ROCK2, BRWD3, SENP5, MTHFD1L, MSI2, CSE1L, MAN1A1, HNRNPK, BPTF, FNDC3A, VDAC1, SOX4, ATXN1, BCAS3, DNAH14, BZW1, XPO1, SBF2
